# XBP1 KO MOUSE GSE40273 CREEDSID GENE 1060

Organism: Mus musculus
Source: Enrichr library TF Perturbations Followed by Expression
Set type: genes differentially expressed after knockdown, knockout, mutation or overexpression of the named gene
Resource: http://www.ncbi.nlm.nih.gov/geo/

Up-regulated or higher (194):
Reep5, Cybb, Ifi30, Cst7, Prdx2, Eif5a, C12ORF57, Rpl13, Cfl1, Tspan13, Scamp3, Canx, Rpn2, Srgn, Mif, Hsp90b1, Actr3, Hint1, Pdcd6ip, H2ac7, Rpl38, Ctbp1, Cd3e, Hsp90aa1, Syngr1,
Ifngr1, Eef1d, Rac2, Snrpb, Uba52, Ppp1r14b, H3c6, Wdr1, Ahsa1, Cdk2ap2, Acot7, Mdh1, Atoh7, Nherf1, Gpx4, Tagln2, Rps18, Ppia, Jchain, Cxcr4, NR1I4, Tln1, Ap1m1, Aup1, Rplp0,
Atp5f1b, Abhd17a, Aldoa, Rpl5, Nop53, Ly86, Edf1, Fau, Rpl29, Ptbp1, Psma3, Tle5, Pcbp1, H3c3, Psmb3, Ldha, Pgk1, Gpx1, Gadd45b, Fxyd5, Arl1, Nutf2, Rps9, Rps4x, Cxcr3,
Psmb4, Pcbp2, Atp5f1e, Chchd2, Lsm4, HIST2H4A, Jund, Cd3g, Pigq, H3c10, Rac1, Naca, Laptm5, Igkc, Atp6v0c, Uqcrfs1, H3f3b, Rplp1, Gnb2, Tnfrsf1b, Rps5, Drap1, Rnasek, H2az2, Rnf187,
Rpl18, Ywhab, Cd79b, S100a11, Necap2, Ly6d, Cst3, Ctsd, Cyc1, Vps28, Psme1, H2ac21, S100a10, Gapdh, Dynll1, Hmga1, Mknk2, Rpl7a, Ptma, Rpl41, Ubc, Slc4a1, Rpl8, S100a6, Ppp1ca,
Calm1, Psap, Evl, Coro1b, Nme2, Lcp1, Rpl17, Tuba1c, Eif3g, Thy1, Msmo1, Calr, Rpl3, Rabac1, Rpl9, Glrx, Tent5c, Actn4, Akr1a1, Alas2, Cotl1, Ppdpf, Gnai2, RNA28S5, Ndufa10,
Atp5f1d, Uqcc2, Ndufb11, Lrp10, Myl12b, Rpsa, Eif3h, Cd37, Sod1, Cd3d, Rpl19, Cd82, Ctsz, H3c11, Rps2, H3c2, Kcna3, Prkacb, Ephx1, Eef1b2, Rps24, Hsp90ab1, Hspa8, Rpl13a, Cyb5a,
Rpl28, Rpl36, Atp5f1c, Cd79a, Gstp1, Eif3f, Cct2, Rpl24, Ltb, Lbr, Cd74, Rps12, Rpl10, Timm13, Rps14, Taf10, Atp5mc2, Mrpl52, S100a9

Down-regulated or lower (293):
Actb, Actg1, Actr2, Adamts6, Add3, Adgre5, Aff4, Ahcyl2, Airn, Akap13, Akt3, Ankrd44, Arhgap15, Arhgef1, Arih1, Atf2, Atf7ip, Atp11b, B2m, Btla, Capza2, Ccnd2, Cd164, Cd2, Cd2ap,
Cd47, Cd52, Cd53, Cdc42, Cdkn1b, Celf1, Cflar, Chd2, Chd3, Clk1, CMAHP, Cnot6l, Coro2a, Cox20, Csnk1a1, Csnk2a1, Ctla4, Cul3, Cyld, Cytip, Dazap2, Dcaf17, Ddx17, Ddx5, Ddx6,
Dennd1b, Dgka, Dhx36, Disp1, Dock10, Dock11, Dock2, Edem1, Eif1, Eif4a1, Eif4a2, Eif4g2, Emg1, Esyt1, Etnk1, Ets1, Fbxl17, Foxp1, Fubp1, Fus, Fyb1, Gas5, Gata3, Gbp4, Gdi1,
GIMAP3P, Gimap4, Gimap6, Gls, Gmfb, Gnai3, Gpr174, Gpr52, Gtf2a2, H2az1, Herc4, Hnrnpa1, Hnrnpa2b1, Hnrnpa3, Hnrnpd, Hnrnph1, Hnrnpk, Hnrnpl, Ifi209, Ift80, Imp3, Ikbke, Ikzf2, Il2ra, Il2rg,
Inpp4b, Itga6, Itgb2, Itpr2, Kbtbd11, Kdm7a, Klf3, Klhl24, Kpna4, Kras, Lcor, Lef1, Lnpep, Lrch3, Lsm14a, Luc7l2, Luc7l3, Macf1, Macroh2a1, Malat1, Mapk1, Marchf7, Matr3, Mbnl1, Mcl1,
Mdm4, Med15, Mgst2, Mid1, Mplkip, Msi2, Msl2, mt-Co2, Mtmr3, N4bp2l2, Ncoa3, Ndufc2, Nfatc3, Nfkbia, Nlrc5, Nr2c2, Nrip1, Nsd3, Nup153, Oga, Ogt, Otud4, Pabpc1, Pan3, Papola,
Pdcd4, Pds5a, Pecam1, Peli1, Pglyrp1, Phf21a, Picalm, Pigt, Pik3ca, Pik3r1, Pnrc2, Ppp1cb, Ppp1r12a, Ppp3cb, Prkch, Prkcq, Prr14l, Psenen, Ptprc, Pum2, Rab10, Rab1a, Rab8b, Rabgap1l, Rack1,
Rapgef6, Rasa3, Rasgrp1, Rb1, Rbm25, Rbm38, Rbm39, Rbm4, Rbm5, Rc3h2, Rel, Rgs1, Ripor2, Rn7sk, Rnf114, Rnf213, Rny3, Rpl12, Rpl22l1, Rpl23a, Rpl35a, Rpl37, Rpl39, Rps11, Rps17,
Rps20, Rps23, Rps26, Rps29, Rsbn1l, Rsrp1, S1pr1, Samd9l, Samhd1, Satb1, Sdcbp, Sdha, Sell, Serbp1, Serinc3, Serinc4, Serp1, Setx, Sf3b1, Sidt1, Skil, Slc35g1, Slc37a3, Slc38a2, Slfn5,
Smad4, Smc4, Smchd1, Snora16a, SNORA3A, Snord104, Snord14d, Snord14e, Snord15b, Snord22, Snord32a, Snord33, Snord34, Snord47, Snord57, Snord61, Snord73a, Snord73b, Son, Sp100, Srpk1, Srrm2, Srsf5, Srsf6, Stat1,
Stt3a, Tax1bp1, Tbl1xr1, Tcf12, Tecr, Thrap3, Tlr1, Tm9sf2, Tm9sf3, Tmem123, Tmem64, Tnfrsf14, Tnfrsf18, Tnik, Tnpo1, Tnrc6a, Tnrc6b, Tpt1, Tram1, Trim5, Trip12, Trpc4ap, Tspan32, Tug1, Tut7,
Txnip, Ube2d3, Ube2h, Ube2k, Usp3, Utp3, Wapl, Wdr26, Xbp1, Xist, Xpo6, Yme1l1, Ywhaz, Zbtb7b, Zc3hav1, Zfr, Zmym2, Zyg11b

Study: GSE40273
